# BRD-K64800655_PHA-793887_MDAMB231_3_h_3.33_um

Organism: Homo sapiens
Source: Harmonizome dataset LINCS L1000 CMAP Signatures of Differentially Expressed Genes for Small Molecules
Set type: small molecule perturbation
Association: gene-small molecule associations by differential expression of gene following small molecule perturbation
Measurement: gene expression by L1000 assay

Increased expression (54):
1060P11.3 ACAA1 ACTA1 ACTA2 AEBP1 AHCY ALDH5A1 ANKRD10 ASNS ASPN BID C1S CA2 CAPN1 CDH1 CHI3L2 CIB2 CLDN10 CLIC5 COL3A1 COX7A1 CXCL2 CXCL5 DSTN EEF1A2
EIF1AY FKBP1B H1-2 HAPLN1 HOXA10 HSPB7 LYZ MAGED1 MT1E MYL2 PDE4DIP PDGFRA PEG3 PI3 POSTN PRKCZ RAMP1 RBP1 RPS4Y1 SCNN1A SELENOW SERPINF1 SLC39A14 SLN SNX10
SPARCL1 TNNC1 TP53I3 ZSCAN18

Decreased expression (73):
- ADM (adrenomedullin)
- ADO (2-aminoethanethiol dioxygenase)
- ADRB2 (adrenoceptor beta 2)
- ARHGDIB (Rho GDP dissociation inhibitor beta)
- ARL4A (ARF like GTPase 4A)
- AURKA (aurora kinase A)
- BAG3 (BAG cochaperone 3)
- BCOR (BCL6 corepressor)
- BMP4 (bone morphogenetic protein 4)
- CBR3 (carbonyl reductase 3)
- CCNE2 (cyclin E2)
- CCNF (cyclin F)
- CDC25A (cell division cycle 25A)
- CDCA4 (cell division cycle associated 4)
- CHD7 (chromodomain helicase DNA binding protein 7)
- CHIC2 (cysteine rich hydrophobic domain 2)
- CHSY1 (chondroitin sulfate synthase 1)
- CITED2 (Cbp/p300 interacting transactivator with ED-rich tail 2)
- CSRP2 (cysteine and glycine rich protein 2)
- DDIT4 (DNA damage inducible transcript 4)
- DKK1 (dickkopf Wnt signaling pathway inhibitor 1)
- DUSP4 (dual specificity phosphatase 4)
- EGR2 (early growth response 2)
- EIF2S3 (eukaryotic translation initiation factor 2 subunit gamma)
- EIF5 (eukaryotic translation initiation factor 5)
- FZD2 (frizzled class receptor 2)
- FZD7 (frizzled class receptor 7)
- GATA3 (GATA binding protein 3)
- HSPA6 (heat shock protein family A (Hsp70) member 6)
- IER5 (immediate early response 5)
- IFI16 (interferon gamma inducible protein 16)
- IGF2BP3 (insulin like growth factor 2 mRNA binding protein 3)
- INSIG1 (insulin induced gene 1)
- JUN (Jun proto-oncogene, AP-1 transcription factor subunit)
- KDM3A (lysine demethylase 3A)
- KRT15 (keratin 15)
- LRIF1 (ligand dependent nuclear receptor interacting factor 1)
- MAFB (MAF bZIP transcription factor B)
- MAP7 (microtubule associated protein 7)
- MYC (MYC proto-oncogene, bHLH transcription factor)
- NIBAN1 (niban apoptosis regulator 1)
- NKX3-1 (NK3 homeobox 1)
- NOTCH2NLA (notch 2 N-terminal like A)
- NUP62 (nucleoporin 62)
- PEG10 (paternally expressed 10)
- PFKFB3 (6-phosphofructo-2-kinase/fructose-2,6-biphosphatase 3)
- PIP (prolactin induced protein)
- PLK2 (polo like kinase 2)
- PTGER4 (prostaglandin E receptor 4)
- RESF1 (retroelement silencing factor 1)
- RHOB (ras homolog family member B)
- RIN2 (Ras and Rab interactor 2)
- RPP38 (ribonuclease P/MRP subunit p38)
- RRS1 (regulator of ribosome synthesis 1)
- SCGB1D2 (secretoglobin family 1D member 2)
- SCGB2A2 (secretoglobin family 2A member 2)
- SERPINB2 (serpin family B member 2)
- SLC16A3 (solute carrier family 16 member 3)
- SLC30A1 (solute carrier family 30 member 1)
- SMAD3 (SMAD family member 3)
- SRSF7 (serine and arginine rich splicing factor 7)
- STX3 (syntaxin 3)
- TACSTD2 (tumor associated calcium signal transducer 2)
- TBX2 (T-box transcription factor 2)
- TCN1 (transcobalamin 1)
- TFAP2C (transcription factor AP-2 gamma)
- TGFBR3 (transforming growth factor beta receptor 3)
- TSC22D2 (TSC22 domain family member 2)
- WEE1 (WEE1 G2 checkpoint kinase)
- WLS (Wnt ligand secretion mediator)
- WSB1 (WD repeat and SOCS box containing 1)
- ZFP36L1 (ZFP36 like 1 zinc finger CCCH-type)
- ZFP36L2 (ZFP36 like 2 zinc finger CCCH-type)
